# LJP005 A375 24H-PD-0325901-0.04

Organism: Homo sapiens
Source: Enrichr library LINCS L1000 Chem Pert
Set type: genes differentially expressed after treatment with a drug or compound
Resource: https://clue.io/

Up-regulated or higher (151):
LTBP3, AQP1, DBI, LAMB2, PYCARD, TGFBR3, FOSB, RHOQ, NUPR1, PTN, PIK3R1, CCN3, IFI35, WIPI1, NOTCH1, WIF1, DECR1, SLC39A6, BTBD3, COL21A1, MINDY1, STAT3, TNNC1, METRN, ASPN,
MAF, GJA1, TSPAN31, TRIM2, ANXA9, C1R, VAV3, ANXA4, NR4A2, SULT1A2, CD200, DENND2B, C3, CA12, HOOK2, SPATA20, DNAJB2, DCT, SELENOW, IFITM1, SLC6A8, PRAF2, SNAI2, ASS1, ANGPTL2,
PRDX2, CAPN1, GAS1, ERBB3, CRABP2, C1RL, DDX60, BST2, ATF3, TNS3, NFKBIA, TNFSF10, GSTA4, BTG2, TM7SF2, FOXO4, HPGD, DCN, IDE, PLEKHB1, PIR, PDCD4, CBLB, MTSS1, JUN,
MEF2C, HMGCR, SOX2, ATP1A2, DDX17, RGS1, RBP1, ATP2B4, WFDC1, STAP2, SERPINF1, FOLR1, YPEL5, GPM6B, MXRA5, HCFC1R1, ITGAV, PRSS23, EFNA1, GPRC5B, MVP, SCRG1, CRYAB, ORAI3, PDGFD,
ST6GALNAC2, CCDC92, SCNN1A, FEZ1, DDR1, PLP1, C1S, MXI1, AHNAK2, SULT1A1, AGT, SFRP4, SPON2, DDX3Y, ABCG1, SH3BGRL, ZIC1, CTSH, ZFP36, PGGHG, SELENOP, H2BC5, ERBB4, TTC39A, CFB,
GBP2, MAGED2, SMARCD3, SCGB1D2, PPIC, MATN2, TNNT1, SCGB2A1, IFI6, ROGDI, SEMA3B, CADM1, EPHX1, NFIL3, PLPP1, H2AC6, TPP1, PDZRN3, FBLN1, CKB, PDLIM1, SELENBP1, SLC35E2B, ACKR3, NBR1,
MUC1

Down-regulated or lower (173):
AMD1, ANP32E, ANXA1, ANXA3, AQP3, ARHGAP29, ASF1B, ASPM, ATAD2, AURKA, AURKB, BAG3, BASP1, BIRC5, BOP1, BRCA1, CAB39, CCDC86, CCNA2, CCND3, CCT5, CDC25A, CDC45, CDC6, CDCA3,
CDCA4, CDCA8, CDK1, CDK2, CEMIP2, CENPA, CENPE, CENPU, CEP55, CHEK2, CHORDC1, CKS1B, COL4A2, CSE1L, CSGALNACT1, CSTA, DDX21, DKK1, DLGAP5, DNMBP, DTL, DUSP4, DUSP6, EEF1E1, EIF4E,
EIF4EBP1, ENC1, EPHA2, ESPL1, ETV1, ETV4, EXO1, FABP5, FANCI, FCN1, FEN1, FN1, FOSL1, FOXM1, GAL, GINS2, GPRC5A, GTPBP4, GTSE1, GUCY1A1, HJURP, HMGA1, HMGA2, HMGB1, HMGB2,
HNRNPAB, HSP90AA1, HSPD1, HSPH1, IER3, IGF2BP3, IGFBP3, IGHM, INHBA, ITGB5, KCTD12, KIF11, KIF14, KIF15, KIF18B, KIF23, KRT18, KRT7, LMNB2, LRRFIP1, MAD2L1, MAP2K3, MCM10, MCM3, MCM4,
MCM7, MELK, MGLL, MKI67, MLLT11, MMP1, MTHFD2, MYBL1, MYBL2, NCAPG, NEIL3, NET1, NETO2, NOLC1, NOP16, NOP56, NR2F2, NRGN, ODC1, P2RX5, PA2G4, PBK, PCLAF, PFKP, PHLDA1,
PHLDA2, PLK1, PNP, PRC1, PTGES3, RACGAP1, RAD51, RANBP1, RCC1, RFC2, RFC3, RFWD3, RGS4, RRM2, SCML1, SERPINB2, SHCBP1, SLC20A1, SLC43A3, SMAGP, SMC4, SOX11, SPC25, SPRY2, SPRY4,
SRM, SRSF7, STC1, STX1A, TACC3, TACSTD2, TCL1A, TFPI2, TGFBR2, TLR4, TMPO, TOP2A, TPX2, TRIP13, TSPAN8, TSPYL5, UAP1, UBE2C, UBE2S, UPP1, VRK1, YKT6, ZWINT
